GSE158632 2 V 4 OXYQUINOLINE HUMAN
Homo sapiens, Enrichr library RummaGEO DrugPerturbations 2025

Study: GSE158632
Set type: genes differentially expressed after treatment with a drug or compound
Resource: https://rummageo.com/

Up-regulated or higher (1831):
CA12 LOC112694756 MRPL14 ATP8B2 HMBOX1 HIGD1A TDP2 SEPTIN8 SPECC1 CCDC47 AUH CLCN4 BCL7B CFAP299 PITPNM2 MAGT1 SLC39A9 ARF1 SLC35F1 MCM10 POM121 SMIM3 RFX2 KIAA1671 MBOAT1
AMOTL1 CENPI TINAGL1 PDLIM2 PCNX1 AARS1 OSBPL11 FOXK1 FGD6 KLF5 MTMR1 BRD3 ICE1 RTN4 TLN2 DDX6 LDHA KCMF1 KRT8 STON2 NDEL1 SLC39A2 EIF3A PNKD AAR2
GARS1 SNX30 EXPH5 TBC1D20 TOP3A ABCB6 RALY RNF38 SLC1A4 CDCA5 ICAM1 TJP2 USP1 PDXDC1 F3 DOP1B SOCS3 CCNK WDR76 PYM1 SH2D3A RNASE7 ITPR3 SLC3A2 RPS6KA1
MRPS6 ENTHD1 RNF183 WIPI1 IGF1R CDC25A WDR54 MIDN TOLLIP SDCBP2 MYLIP CNOT11 EPB41L2 RNF111 FDFT1 STC2 SPAG9 KIF16B SCEL MGAT4A OXSR1 INO80D SMG7 PCK1 ZNHIT3
MTMR3 WASF2 ZNF581 PTTG1IP KCTD5 JMJD6 RASSF6 HNRNPF CNN2 JUND SPAG4 DLG5 VEZF1 YPEL2 AUNIP KAT6B GALNT6 ARF4 MFAP3 CORIN ROPN1L HIRIP3 NECAP1 ZBTB38 ACBD3
XYLT1 PIM3 TRIO CARS2 COPA RAB11FIP1 TOB1 GPR35 TULP4 HINFP NR1D2 CNOT1 PLEKHA8 CLDND1 HERC3 NFATC2IP DMTN CAMK1D THOC5 NFKBIE SYNJ2 PJA2 CDC25C ENO1 MASTL
EPRS1 PLEKHB2 NDRG4 POLD3 ANKRD28 PLEKHF2 SLC67A2 U2AF2 TMEM92 HAS3 PALM LDLR FAM234B MAP3K3 IVNS1ABP RAPGEF1 MSH2 KLF11 TPD52L2 DLGAP4 ETV3 TNS3 P4HA1 SMPD4 LASP1
NKTR HPN RAD51AP1 SLC11A2 KIRREL1 PVR SIRT1 ETF1 SYBU CITED2 DNAJC9 SUCO SLC36A2 BCOR RNF169 INPP5F PFKFB4 NPEPPS PLEKHG1 RAP2B PNMA1 RNASEL SENP5 CCDC69 UBAP2
DUSP14 FANCA DSG2 EAF1 PANK2 TADA2B UCKL1 ESYT2 SART1 PRKCD SUPT5H FLVCR1 AQP12B WBP11 STT3A SPRY4 CREG2 PLCXD2 TLDC2 TVP23B UHRF1 POLK GNA11 CCDC93 FZR1
PSMD8 PPP1R15A NMD3 CTDSPL2 ATP1B3 ARHGAP19 KRT19 MTA2 AGXT ERCC6 ZRANB1 GARRE1 SRRT CHEK1 ANKRD10 RASGRP1 GAN TMCC1 IL17RB CPNE2 SPTAN1 GPX2 NFKBIL1 ADIPOR1 USP48
ABCB10 ARHGAP32 SLC2A3 ABCC2 DUSP5 DCAF15 SEC31A PGAM4 CYP2S1 JMJD1C SLC7A1 GABRA2 VASP ERBB4 GOLT1A PCMT1 LSM11 BNIP3L FKBP15 CDC42EP4 XRCC1 CEP128 SMC6 VCL NIBAN2
TMF1 ANKRD11 USP14 COL12A1 SLC6A8 GREB1L MKNK1 SH3PXD2A PLOD2 YEATS2 TJP1 NACC2 TCP11L1 PPAN-P2RY11 PCYT1A TMEM39A MRPS26 LMO7 TTLL10 XPNPEP1 COLEC11 GPR157 EIF4A2 RBM14-RBM4 ZMIZ1
TBC1D3L HDLBP BNIP3 OSBPL2 TOPBP1 ZFYVE21 UBE2J1 CENPN TAGLN2 ZNF592 BCL6 ARHGAP35 WSB2 RHBDL2 NCBP2 FOXK2 ABHD4 CDC45 PTPRA MAFK CANT1 CCNI TMSB10 OPA3 RFC2
CLK3 PIP4P1 BRMS1L EPAS1 ZNF488 NEMP1 B3GNT3 PGBD5 PSMC3IP CSNK1D DMAC2 TYMS B2M KLF6 HEBP1 BHLHE40 GPBP1 AFF1 SEC24B PGK1 DNAJC1 TUBA1A MUS81 FNBP1 MYO19
ARG2 TIPARP SEC24D CALCR B4GALT1 SLC2A14 HOXA13 PPP1R15B PPP3R1 YIPF2 IRGQ SLC35A2 SPAG5 AP2S1 CDK5RAP2 PIAS1 FBXO42 RPN2 GMPPA NDRG1 VEGFA MIER2 LAMC1 FAM156B PPIF
BPNT2 LPCAT4 PPP3CC TSC22D2 ESAM SWI5 GCNT2 FAM114A1 ASNS CREB5 CDYL BMP7 RMND5A FBL APAF1 RBBP8 POLR3D KDELR3 MSANTD2 PHLPP1 MAFF FXYD3 NANS MCM7 KIF22
NRBP1 PIK3C2B FZD7 BRD8 MFN2 POLGARF TIAM1 SAP30L EIF1 ZXDB PPFIA4 LIN54 GRB7 MAFG CLSPN CLTC GUK1 HKDC1 EXO1 TAB2 CORO2A IFI27 TPRN DOCK5 MCM5
KANSL3 OVOL1 GJD3 TEAD3 KLHL7 POU4F1 GATA2 CLASP1 CASP2 MAP3K9 HEPH NES GLB1L2 RANBP9 TRIM35 RNF138 SLC35E1 C19orf47 TUBGCP3 GAPDH CHKA MBD4 FOXM1 SCN5A TTC17
ASPH HHLA2 PCBP1 AGO2 TNFAIP1 YIPF5 GPX4 MYL6 NELFB DNAJB9 SPSB1 TAC4 MCM8 PLEKHM3 DSN1 RUNX3 NDUFAB1 LRP11 BRD4 MGA PIGA SLC39A1 MPZL3 TRAPPC10 UBE4B
LAMB3 RAD54L DAPK1 P4HB SLC17A1 MCL1 RASSF3 SUSD1 PKP2 CCDC85C POLR3A UBE2T DENND1A CABLES1 GPATCH8 SCN1B ANXA4 GDI1 SMC1A HBP1 OPTN NHERF1 EPHA2 EIF2AK1 PLEKHA1
PEDS1 NDE1 CPNE8 RNF103 IDI1 MAX HMGXB4 TNPO3 OSER1 ANKS1A CCND1 PDCL KIAA0232 LGALS14 PLEKHG3 SP8 ARHGAP23 AP1M1 CDCP1 ATAD2B KRT20 PBK SERPINB9 PRSS23 AKAP13
SERPINB6 STYK1 TMED4 NSDHL TRIM15 FXR1 SORBS1 ZNF292 AKR1E2 CALU KATNAL1 CASC3 ITGA2 EPS8 C2CD2L SMYD4 CREBBP RAB35 ARHGEF5 EGLN1 NEDD9 SLC50A1 CDH24 AHNAK TMBIM6
CAV1 TCTN3 DEK H2AZ1 USP28 ATAD2 WDR1 CLDN4 TMED9 JDP2 MED8 GALNT3 TULP3 ABHD5 TBC1D22B BRWD3 AQP10 SLC39A7 GOLM1 IER5 SOWAHC MMS19 STK24 MRE11 ZFYVE28
TNFAIP8 TMSB4X CYTH1 OAS1 SAFB2 NFKB2 AGPAT2 JUN MYL12B CHST7 CSRNP1 CCAR2 ELOF1 ESCO2 CSTPP1 KREMEN1 CD55 SNRK NDUFS1 NBAS SPTBN1 INSIG1 UBAP2L TMEM87A FIRRM
CLIC5 CIB1 TFAP2C PFKP TAF5L SMCO4 FANCI LPIN1 PPP2R2D LZTS3 TRIB3 REXO1 NSD2 ATF5 ADIPOR2 KDM5A LRIG1 SAMD4A GINS2 SETBP1 CNRIP1 FAM168A IGFBP4 MCU FNDC7
DIP2B PRRC1 DOT1L PLEKHA7 CLASP2 NCOR1 MYO9B PSMC4 SOCS5 EPS8L1 TUBB SINHCAF CLIP1 SERTAD2 ORC3 RGPD1 RNF24 HIC2 TNRC6A SLC2A1 BCL2L1 MCMBP SLC9A7 RRM2 IL13RA1
DUSP3 PRRG1 ZNF395 PCBP2 TINCR OSTC MAGED1 PLCB3 FHIP1A NPC1 KPNB1 MTHFD2 AQP12A PKM FOXJ3 LIMA1 TM4SF1 CDR2L ARID3B TERF2IP CXCL16 TM9SF1 MAPK1 ZNF417 SLC26A6
SCARF1 OSBPL10 TXNDC16 SIN3A COPB1 BAG3 ALMS1 ANXA3 KIFC1 NFE2L1 DSPP SPRY2 KDM4C RRAGC TRIM3 ZFAND2A SLC25A25 KANK1 GPRC5A ANKRD17 ACTG1 PEX11A SNX9 RTL5 E2F8
DAND5 CEACAM5 SQLE RPS9 INHA BCL11B LUZP1 LIPH EFNA3 IL18BP TSPYL2 ING1 CCNE2 LMNB2 PNPLA2 SWAP70 CNPY3 AMOTL2 CCNE1 ANKLE2 SHH TUBA1B DIS3 OCLN DHCR7
FLCN MAPRE1 EIF4H UBAP1 SAV1 POLE ACLY VLDLR FANCG CDC34 C2CD3 STIL CREBRF GNB1 ARHGEF2 HIPK1 AKAP17A NOP53 USP53 DHX34 RMI2 GNE POLDIP3 POFUT2 NFRKB
FARP1 STRIP2 KCNK6 PNRC1 RFC5 EEF1A2 MYCBP2 MUC13 ZSWIM6 RERE MALT1 LRP10 ICOSLG TP53INP2 RNF126 ZNF317 TAF1 CDC42BPA PGM1 RNF216 MYO5B KMT2C INPP5A GPR137B WDR47
ABHD17C CCDC183 PATJ OTUD1 CRABP2 FN3KRP DLAT SDC3 MTUS1 PRRG4 BRF2 ABCA7 PPP2R5D SCAF1 PDE8A NCAPG2 SPECC1L PITRM1 PCDHB16 PPL SRPRA MAPK7 EPB41L5 MCM4 ZDHHC5
SCAF4 ALKBH5 ALDOC SLPI TMEM94 WBP2 NCR3LG1 USP11 GPAT3 FBXO31 EFNB2 CCDC120 TOM1L2 KLHL15 F11R PRKAA2 SCML2 KIF1B SLC5A3 KLF16 PAG1 ERCC6L ITPK1 UGP2 SREBF2
PLIN2 ZG16 LARP4B IQGAP3 GALE TBC1D2B HIVEP2 DHFR DLST KCTD2 BCORL1 FLII NUP160 APLP1 LNPK MED15 SKI N4BP1 RNASEH2A SNX25 ARLN PELI1 ATXN7 YY1 HAVCR1
NOL3 DERA GDF15 PPP1R3B PCSK9 ZDHHC9 TRIM9 RTTN GGA2 PLAUR PRADC1 SF3B1 BRI3BP GRK2 UNC5B SLTM TPI1 POLE2 BAG5 ACBD5 SLC25A24 IBA57 GCNT3 SUV39H1 SLC46A1
SNRNP200 COPS3 PPP2CB RAD18 CHAF1B FOSL1 MICB NUP153 PSEN1 PPIL4 PNCK RNF168 TXNDC5 DONSON BARD1 OTUD3 ARHGAP45 PFKL KCTD9 RAB11FIP5 REXO2 ZCCHC7 SLC7A5 PIM2 LNX2
SEC14L1 MORC3 CLDN3 SMIM29 CTSZ CD300LF FANCC BCLAF1 GPT2 EFNA1 EZR IPO7 ZNF841 LIN37 TENT4B NFKBIA CRKL ZNF470-DT SLBP EPCAM IGF2BP1 PARP12 MTTP SPIN4 LEMD3
PTK2 ADAM17 BET1L ABTB2 ZBTB20 HAUS4 KANK2 CMIP CEP152 ANKRD13A MAML1 SLC2A5 B4GALT5 CREB3L2 IQGAP1 ADM WIPF2 FSCN1 SH3RF1 SPICE1 PLB1 USP12 TXNIP EP300 MYBL1
ZWINT PPM1D CKS1B LRCH1 CEACAM1 MAP4 GADD45A TSEN34 EIF2AK3 SEMA3B CORO1C QARS1 TGFBR1 ATXN1L CISD2 CSRP2 AMH NAB1 TGFB1 IKBIP SH3YL1 SESTD1 TGOLN2 POGZ NCAPH2
FBXO17 KDSR HNF1A SLC1A5 CYP51A1 SELENOS IPMK DHX40 NSMCE4A RRAGD NHSL3 UBE2O SLC25A4 RNF114 MAP2K7 ABCC1 ARIH1 TICRR ARFGEF3 SEC13 MPRIP UBN1 ARHGEF10 BRIP1 MAPK14
MYO1E AGAP1 SDCBP ANKRD27 ANKRD37 SEMA6A POF1B SF3B4 CLIC1 FXR2 ETHE1 VKORC1 NAB2 SLC16A3 PATL1 DHX15 SND1 LRRC66 TRIP12 ARHGEF18 PPP2R2A ETS2 ZBED4 ZFYVE19 IGSF3
USP24 TUFT1 CBFA2T3 MYOF ZNF865 CCNJL VDR B3GALT5 TMEM120B DUSP8 SCD ARFGAP3 CEMIP2 UPP1 GOLPH3 MNMIP1 USP32 DARS1 DEPDC7 CEP250 PFKFB3 MOSPD1 CENPX ATF3 SIRT2
ETV5 MED13L FKBP14 ATE1 TIAL1 ITGA6 CDCA4 ARHGEF7 MCEE MVK RBCK1 SMPD3 WAC GBE1 DAPK3 PLCE1 ZNF703 E2F2 WIPF3 FBXO7 FEN1 SMG5 AUTS2 PTGES2 RRM1
VAV2 SRSF4 EZH2 ASH1L FCHO1 GPRIN2 CHD1 WDR45B PPP1R12A PPARA PHF1 HSPA14 WNT9A CREB3L1 DNMT1 NELFA BMP4 CNKSR3 PACSIN2 IL1R2 RHPN2 MARK2 FAM161B TNFRSF10D BLCAP
NSD3 MKI67 FBXL12 NCOA4 RBBP6 PQBP1 TRIM11 EMP1 PAIP2 ANKRD13C CTSK MYZAP RSF1 BSDC1 ERICH4 EME1 LONRF1 URGCP LMAN1 PPFIA1 RBM15 CDKAL1 MMP1 PDK3 APOBEC3B
ITGB1 DYNC1H1 MTCH1 VAV3 PLXNA3 PTPRM MAPT MLXIPL RAB30 RPN1 L1CAM ZNF367 SPTLC1 CASP7 FAM168B FBXL20 YWHAH MKRN1 HROB RHOF TCF7L2 NOSTRIN SLC26A2 PRDM2 FEM1C
ELF4 PLP2 ZNF106 C8orf58 KAT6A IPO5 SLC35D1 PWWP2A FZD5 SEC23A VAPA ABCC5 FNDC3B PTPN3 SPTY2D1 BTBD9 XRCC2 SGK3 MSMO1 HILPDA SURF4 AIFM2 PPP4R3A MARK4 AIF1L
CFAP20 FOSL2 IFNGR1 TMEM97 KIF13B RPLP0 SBNO1 CAMSAP3 CHMP4B PRICKLE1 HYAL3 PTPN1 PRIM2 RBPMS KCNJ16 SBF1 KIF1A SMAD4 PNPLA6 DYNLL1 LGALS3 DDIT3 SDHA TNIP1 BAIAP2L1
BNIP5 YTHDF1 EPC2 AKAP7 NCAPD3 GCLC PALM2AKAP2 UPF2 NOCT SULF2 BMAL1 MAP2K1 KMT5B ANKZF1 SLC9D1 KRT18 PKN2 HASPIN KDM2A IMPA2 RHBDF1 CEACAM7 CCDC68 PPME1 FHL2
NUTM2G CPAP LMCD1 FAM13A MCM3 MEF2D SERINC1 PTBP1 PYGL RFFL AKR1B10 VDAC2 TARS1 BAHD1 NR5A2 ZC3H11A LGALS8 SHROOM3 ANKRD33B FA2H PPP1CC JAK1 PXDC1 AKAP1 CAMSAP1
DNAJB4 PRR5 RASSF1 CDK1 PPT2 GOLGA8A STK35 NUP98 CRTC2 E2F7 ZNF212 KCTD7 TNFAIP3 DSC3 MSH6 CLN8 SEC16A EPC1 TCAIM PARP4 AAK1 CEP350 CLDN7 NPNT LAMC2
SMAP1 STAU1 EMSY MOB3A C1orf226 PRRT2 SLC26A3 UBASH3B MCM6 QNG1 RNASE3 ELF3 MYH14 ZFP36 DYNC2I2 LAD1 GPA33 PHF3 MICAL2 STBD1 POTEF RBM47 GLCE ABLIM1 PRPF8
FAM53C ANXA11 ARRB1 RIC1 GINS1 PKMYT1 TK1 RBM4B LIME1 WDR5 CXADR TENT4A RAD54B TMBIM1 B3GNT7 TAB3 PGP RBM39 SHCBP1 ABHD3 ALDH18A1 INTS7 TTC19 CAPN8 LOC102724428
PLEC MEP1A LONP1 ETNK1 FOXP1 TCAF2 RNF19A TESK1 RIMKLA HMGCR SLAIN2 LRRK1 DPP4 AVL9 HELZ TNKS VCP BRD1 HUWE1 ZNF26 PSMD3 FXYD5 CDR2 CDKL5 KIF21A
NUP85 SEC61A1 BMP2 KIAA0319 SRRM2 FHIP1B RNMT ESYT1 YBX3 TACSTD2 A1CF CTDSPL ILK DUSP6 SEC24A TMEM43 KIAA0040 NOL4L CLIP2 TMEM44 KDM6A AIF1 PELO S100A6 GNL1
CRYBG2 GPD2 POGLUT3 GRPEL2 NR1D1 BTBD7 ZXDC AK4 SERTAD1 CDCA2 GINS3 MEX3C DCP1A MICA CLASRP TNFRSF10B IL2RG FOXJ2 NCSTN BMP6 USP37 TAX1BP1 PLEKHA2 SPINT1 FANCD2
KDELR2 RAPGEF2 CP UFD1 DDIT4 HPCAL1 MGAT4B MELK NPLOC4 AFTPH ANLN CCL20 E2F1 NFATC3 TNS1 TACC2 ACSL5 BTN2A1 ASXL2 STK40 ARCN1 ACSS2 TSPAN14 CNOT8 PRIM1
UNK HOOK2 KANSL1 MAF1 BLM SETD1A PAXIP1 INSR FAT1 CSNK2A2 RELA RBM7 TGFBR2 TRAF4 LRRC75A PALS1 LPIN2 NAGK RND3 LSR TCF19 OBI1 CDC6 MARCHF8 PLK4
MADD NAMPT CHURC1-FNTB WEE1 LOX RAP1GAP2 RASA2 POLR1A ZNF805 UBE3C GALM CYTH3 KIF2C GOLGA3 ITGA5 DSCAM TFRC TOR1AIP2 LRRC59 PCLAF FBXL3 PRDX5 SIK3 DAG1 CDT1
PIGU ZNF726 SF3A1 PTPRB SP3 TTI1 KLF4 GSE1 TLCD3A POLR2H NT5DC3 CAP1 PCNT PHLDA2 NUP205 RAPGEF5 GUCA2A INSIG2 TESK2 OGA MIS18A CENPU SLC44A2 ERO1A NFE2L2
SRRM1 ABHD12 MOB2 MAP3K6 CAMK2G STX5 VPS72 SLC29A3 CEACAM6 RIOK3 PMM2 HDAC5 TKT NAT8 GORASP2 AURKAIP1 SYVN1 ZBTB40 ENO2 TNFRSF12A IL32 VSIR PRRC2C CKB MEF2A
NDFIP2 CNST RCOR3 RASSF7 MAST2 MARVELD3 PLCB1 MAZ FOXO1 SYAP1 C1orf116 LRRC1 PITHD1 CCL28 SFXN1 COPG1 EGLN2 TRIP10 MAP1LC3B RCOR1 DDX46 TBC1D9B FAM177B RNF4 LRRFIP1
LAMP3 SP100 COLGALT1 GPR107 WHAMM INKA2 SMCR8 ATF4 CENPK DIAPH3 CEP76 CDA KAT7 CSRP1 PCNA SMYD2 PDPK1 CPT1A SLC7A6 HSF1 KDM3A RAD51 MUC21 HERPUD2 IHH
TM9SF4 KDM4B TG CDIP1 TUBB2A ZBTB7B TMPRSS4 SLCO4A1 RNF19B MAPRE3 NR4A2 RFWD3 F2RL1 MACIR BRPF3 RBMS2 DYNC1LI2 PLAC8 EMD MYT1 PITPNB MPZL2 EBF2 ERG28 RABGGTB
TBC1D17 PRMT2 FBXO34 DUSP12 CDK2AP2 S100A9 TMEM11 KDM5C TTC3 KLHL20 PBX4 DENND1B CRNKL1 IFRD1 UPK1A EXT1 SLC15A1 SPINT2 CBX4 SLC20A1 SLCO2A1 SMAD3 ASXL1 PRR15L MICAL1
HAT1 RIMS4 ATP2A2 MXI1 CD2AP SERINC3 NRN1 SMAD7 CLPSL2 MTCL1 ULBP2 SQSTM1 MED23 SORL1 PDLIM1 TXNRD1 MYBL2 TRIM21 HERPUD1 MYADM NUDT19 TOB2 MED26 SEC61G BAG6
RHOG TMCC3 ACOT9 ZNF530 MXD1 GTF2F1 SON GRB10 ARHGAP21 NR4A1 JAML RBM33 ADAM9 FADS6 MISP SGMS2 TMEM109 ABCG2 N4BP3 DUSP4 MTF2 TFE3 TRA2A SUSD6 CAMKK2
TP53BP2 SAFB SF1 TMOD3 MYORG EPPK1 ZBTB34 CNNM4 HM13 NCOA3 BFAR RAB20 GNPDA1 ZNF823 OTULINL GOLGA2 PDXK ZNF444 FLNB PGM3 FAM120A SPRED2 HJURP FERMT2 SH3D19
SLK GRPEL1 TOX4 PPP1R13L FIGNL1 PPP1R12B TMEM18 PDLIM5 BAZ2A TMEM214 JPT2 TOR1AIP1 UNC119 NCOR2 MACF1 OSGIN1 MAGED2 UGDH CDPF1 ARHGEF28 KLHL21 TIMP2 FOS RNF121 YOD1
CHAF1A DENND5A ANKRD52 EPB41L1 CCNYL1 CYTH2 JAG1 KLHL2 TBC1D10B SNRNP25 PRC1 TBL1XR1 SLC36A1 TCF20 CASTOR2 TFG ANKRD9 CTNNA1 COBL RUSC1 HIF1AN PTPN18 RETSAT C6orf132 TPM4
DAAM1 TMT1B CFAP96 CYP27A1 YME1L1 TRIM28 COX7A2L ATG9A MVD DMTF1 CRK IL6R C1QTNF4 PTDSS1 IRF6 TUBB2B LGI4 LRRC57 ACSL3 MELTF PMEPA1 SLC25A15 MIMS1 GLRX KDELR1
ENTPD2 SUN1 ERI1 FAM107B IFNLR1 ZNF550 SLC19A3 CDCA7L PEA15 PRAG1 ATXN2L GFPT1 ALYREF MCUR1 EIF2A CCDC6 GNAI3 RAB33B PLK3 TIMELESS DCLRE1B FSTL3 SEMA4B JUP SIDT1
MAP3K8 TP73 TNFRSF21 IGF2 SYT8 EFNA4 CDK8 MIDEAS COG3 P4HA2 PLSCR1 GPX3 APOL6 TSKU CAVIN1 PPARG LAMA4 KHSRP NNAT LIMCH1 NUMA1 LMNA RAB6B ZBTB43 DTL
LATS1 PRNP ZBTB5 MICAL3 FNIP1 GM2A

Down-regulated or lower (942):
A2M, AADAC, AASS, ABCA1, ABCC10, ABCC3, ABCC4, ABHD15, ACAD10, ACAD8, ACAD9, ACADM, ACADSB, ACCS, ACOD1, ACOX2, ACP2, ACP6, ACSF2, ACSL1, ACSS1, ACTL8, ACTR6, ADAM22, ADAM23,
ADAT1, ADAT2, ADCY1, ADGRA3, ADGRG1, ADGRG5, ADGRV1, ADH6, ADH7, ADNP2, ADPRHL1, ADSS2, AGBL2, AGGF1, AGK, AGMAT, AIMP1, AK3, ALDH1B1, ALDH2, ALDH3A2, ALDH3B1, ALDH5A1, ALDH6A1, ALG1,
ALG8, ALKBH8, AMACR, AMDHD2, ANAPC1, ANAPC13, ANAPC15, ANAPC7, ANGEL1, ANKRD31, ANKRD42, AP1M2, AP5M1, AP5S1, APEH, APELA, APH1B, APOB, APOBR, APOH, AQP3, AQP7, ARAP3, ARFRP1, ARHGAP30,
ARHGAP4, ARHGAP9, ARHGEF38, ARID5B, ARL10, ARL15, ARMCX4, ARMCX5, ARPIN-AP3S2, ARV1, ASAH2, ASGR2, ASIC1, ASL, ASMT, ASPHD1, ASS1, ASTN2, ATF6B, ATF7IP2, ATG2B, ATIC, ATP10B, ATP10D, ATP13A4,
ATP23, ATP2B4, ATP6V0D2, ATP7B, ATP8A1, ATP9A, ATRAID, B9D1, BABAM2, BCKDHB, BCL2L10, BDH1, BDH2, BEND3, BEX3, BIVM, BMF, BST2, C11orf71, C12orf56, C17orf75, C1QTNF6, C1R, C1RL, C2CD2,
C2orf72, C5, C5orf63, C6orf120, C6orf47, CABLES2, CACHD1, CACNA1D, CACNA2D3, CALHM4, CAPN3, CASP8, CBR1, CBR4, CBX6, CCAR1, CCDC146, CCDC18, CCDC25, CCDC88C, CCDC90B, CCNB1, CCR1, CCS, CD8A,
CDC123, CDC20, CDH10, CDH17, CDH6, CDK14, CEBPA, CELA1, CELF3, CERK, CES1, CES2, CFAP221, CFB, CFTR, CHDH, CHI3L1, CHKB, CHMP2A, CHRDL2, CHRNA1, CHST3, CHST9, CIDEA, CILK1,
CLBA1, CLDN16, CLDN19, CLMP, CLN3, CNTRL, COA5, COL26A1, COL4A1, COL4A5, COL5A2, COMMD3, COMMD9, COPS6, COQ3, COX15, COX18, CPM, CRACD, CRACR2A, CREB3L4, CRYBA1, CRYBG1, CTBS, CTR9,
CTSA, CTSC, CTSL, CTSO, CUEDC2, CUL9, CYB5R1, CYP2A6, CYP2C19, CYP2C9, CYP3A5, CYP4F12, CYP4F3, DARS2, DBN1, DCAF13, DCAF17, DCBLD1, DCDC2, DCPH1, DDC, DDX28, DDX43, DECR1, DECR2,
DEFB1, DENND10, DENND11, DENND2B, DENND2D, DEPTOR, DGAT1, DGAT2, DHODH, DHRS1, DHRS2, DHX57, DIXDC1, DKK1, DLC1, DLL1, DMAC1, DMAC2L, DMAP1, DMKN, DNAAF2, DNAH3, DNAH6, DNAJC10, DNAJC15,
DNAJC17, DNAJC30, DNASE1, DNMT3A, DNPH1, DOC2A, DPAGT1, DPY19L3, DSE, DTD1, DTNB, DUS4L, DYNC1I1, DZIP3, EBPL, EFCAB13, EGF, EHF, EHHADH, EID1, EIF2AK4, ELAC1, EMILIN2, EML4, ENDOU,
ENOSF1, EPHA1, EPHX2, EPN3, ERAP1, ERCC2, ERCC8, ERLIN2, ERVMER34-1, ERVW-1, ESRP2, ETFB, ETFRF1, EWSR1, F7, FABP5, FAH, FAHD1, FAM110A, FAM131B, FAM169A, FAM171A1, FAM174B, FAM186B, FAM216A,
FAM217A, FAM3B, FAM89A, FANCF, FARSB, FASTKD2, FAXDC2, FBP1, FBXO9, FBXW2, FCSK, FERMT1, FERRY3, FGA, FGFR2, FGFR4, FGG, FGL2, FIBIN, FIG4, FLG, FNDC4, FOLR2, FOXA1, FOXQ1,
FPGS, FPR1, FRA10AC1, FRAS1, FREM2, FRS2, FSAF1, FUT8, FYB2, FZD2, GALC, GALNT12, GALNT5, GALT, GAMT, GATB, GBA1, GCDH, GFM1, GGT1, GLDN, GLMP, GLUL, GLYATL1, GNS,
GOPC, GPAM, GPC5, GPCPD1, GPRASP2, GPX7, GRB14, GRID1, GRIK4, GRIN2C, GRTP1, GSAP, GSTA1, GSTA2, GSTA4, GSTM4, GTF2H2C_2, GTF2H3, GULP1, GVQW3, GYG2, H1-0, H1-2, H2AJ, H2BC12,
H2BC21, H2BC5, H3C7, H6PD, HAGHL, HAL, HAPLN3, HEMK2, HEPACAM2, HGD, HIBADH, HIF3A, HINT2, HMBS, HMGA2, HMGCS2, HMGN4, HMMR, HNRNPA3, HNRNPH1, HOMEZ, HOXA3, HOXA7, HOXC11, HPDL,
HPR, HPS1, HPS4, HPX, HSD17B10, HSD17B8, HSD3B1, HYOU1, IARS2, ICE2, IDH1, IFI27L2, IFI30, IFT27, IFT38, IFT88, IGDCC3, IL1R1, IL2RB, IMPACT, INTS3, IQGAP2, IRX3, ITGA7, ITIH2,
ITIH3, ITIH6, IVD, IYD, JPH2, JRKL, KAZALD1, KBTBD6, KCNAB2, KCNK10, KIF12, KIF20A, KLB, KLHDC7A, KLHL13, KLHL31, KLLN, KNG1, KPNA2, LACTB2, LAMA1, LAMTOR1, LARGE2, LBR, LBX2,
LDHD, LGR5, LGSN, LHPP, LIG4, LIPC, LMO4, LPCAT3, LRFN1, LRRC8D, LY75-CD302, LYRM2, MAGEF1, MALRD1, MAML3, MAN1C1, MAP2K6, MAT1A, MAT2A, MBTPS2, MCCC1, MCCC2, MCF2L, MCM9, MECOM,
MEOX1, METAP1D, METTL23, METTL3, METTL6, MEX3A, MID1IP1, MINPP1, MIPEP, MIPOL1, MISO1, MKS1, MMACHC, MMP11, MMP12, MOCS1, MOCS3, MPHOSPH9, MRC2, MRM1, MRPL19, MRPL24, MRPL30, MRPS23, MRTO4,
MS4A5, MSANTD4, MSRB1, MSRB2, MTARC1, MTHFD2L, MTHFR, MTSS1, MYBBP1A, MYCN, MYEF2, MYL9, MYO16, MYO9A, MYRF, NAALAD2, NABP1, NAGLU, NAGPA, NDST4, NDUFA2, NDUFB8, NEB, NEK1, NEK9,
NEU3, NHERF4, NHS, NHSL1, NINL, NIPSNAP1, NIT2, NKAPD1, NKD1, NKX1-2, NKX2-3, NLN, NLRX1, NME4, NOP9, NOX1, NPM3, NPR1, NPRL2, NR2F2, NRBP2, NRCAM, NSD1, NT5E, NTHL1,
NTN4, NUBPL, NUCKS1, NUDT16, NUDT18, NUDT5, NUDT6, NUDT7, NYNRIN, OAF, OAT, OGDHL, OGFOD2, OLFML3, OLIG3, OLR1, ORM1, ORM2, OSR1, OXLD1, P2RX1, P2RY6, PAAF1, PAH, PALS2,
PAPLN, PAPSS2, PAQR8, PBLD, PBX1, PCED1B, PCK2, PCMTD2, PDGFRB, PDZD7, PDZK1IP1, PEBP1, PEG10, PEX5, PEX7, PFKM, PGAP4, PGGHG, PHYH, PHYKPL, PID1, PIF1, PIGF, PIGM, PIK3R2,
PKDCC, PLA2G2E, PLA2G4E, PLA2R1, PLEKHA5, PLEKHB1, PLK1, PLPP6, PLS3, PLTP, PLXDC2, PLXNB3, PLXNC1, PM20D1, PMFBP1, PMS2, PNPO, PODXL, PODXL2, POFUT1, POGLUT1, POLDIP2, POLG2, POLR1A, POLR1B,
POLR2M, POLR3GL, POTEI, PPIC, PPIL1, PPIL2, PPP3CB, PRDX3, PRDX5, PRKCA, PRKCSH, PRMT3, PRMT6, PROM1, PROS1, PROX1, PRRG2, PRUNE1, PRX, PSPH, PTCD2, PTCD3, PTGDR2, PTGIS, PTGR2,
PTPN13, PUS7, PWWP3A, RAB11FIP4, RAB27A, RAB37, RAB3D, RABL2A, RABL3, RARB, RARRES1, RASD1, RASSF4, RBFA, RBKS, RBM15B, RBP4, RCBTB1, RCC2, RCN3, REEP5, RFT1, RFX5, RFX7, RGL2,
RHAG, RHBDD2, RHBG, RHOBTB1, RHOQ, RIDA, RNF128, RNF135, RNF141, RNF157, RNF26, RNF43, RNLS, ROBO3, ROPN1L, RORA, RPGR, RPS6KA3, RPS6KA6, RRS1, RTN4IP1, RUVBL1, RWDD2B, SALL4, SARDH,
SARM1, SCFD2, SCGN, SCMH1, SCRN2, SCRN3, SEMA3A, SEMA7A, SEPHS2, SERINC5, SERPINA2, SERPINA4, SERPINA6, SERPINA9, SERPINC1, SETD7, SETDB2, SFXN3, SH3BGRL, SH3RF2, SIGLEC16, SIGMAR1, SIRT3, SKIDA1, SLC10A1,
SLC10A4, SLC12A9, SLC13A2, SLC14A2, SLC15A4, SLC16A10, SLC18B1, SLC22A25, SLC22A9, SLC23A1, SLC25A13, SLC25A15, SLC25A21, SLC25A44, SLC25A45, SLC29A4, SLC2A4RG, SLC33A2, SLC35B3, SLC35C1, SLC35F2, SLC35F6, SLC38A3, SLC38A4, SLC38A7,
SLC43A1, SLC45A3, SLC49A4, SLC5A2, SLC5A6, SLC60A2, SLC6A13, SLC7A2, SLC7A8, SLC9B2, SLFN12, SMARCC2, SMC1B, SMIM11, SMIM14, SMTNL2, SNRNP35, SNX17, SNX19, SNX21, SORBS2, SORD, SOX12, SOX2, SOX30,
SOX4, SOX5, SPAG16, SPART, SPATA20, SPG21, SPHK2, SPIN3, SPMIP6, SPON1, SPTBN4, SPTLC3, SPTSSB, ST3GAL2, ST6GAL1, ST6GALNAC6, STARD13, STAT1, STC1, STK16, STK31, STK36, STOML1, STUM, SUGCT,
SULT1C4, SULT1E1, SULT2A1, SULT2B1, SUMF1, SUMO2, SUOX, SUSD4, SYNPO, SYT15B, TAF9, TANGO6, TARBP1, TARP, TBC1D14, TBC1D16, TBC1D30, TBC1D5, TBKBP1, TCF7L2, TCTN1, TECPR1, TFB1M, TFCP2, TFEC,
TGIF2, TGM2, THADA, THBS3, THNSL1, THSD7B, TIA1, TIPE1, TM4SF20, TM4SF4, TMCO6, TMEM126A, TMEM126B, TMEM147, TMEM164, TMEM175, TMEM177, TMEM187, TMEM192, TMEM200B, TMEM208, TMEM260, TMEM42, TMEM45A, TMEM67,
TMEM72, TMEM86B, TMT1A, TMTC4, TNFRSF14, TOMM40L, TRANK1, TRAPPC2L, TRIM66, TRMT1L, TRNT1, TRPV3, TRUB2, TSLIG3B, TSPAN17, TSPAN6, TSPYL4, TTC13, TTC14, TTC28, TTC6, TTLL6, TTR, TUFM, TYSND1,
TYW3, UBE2Q2, UBE3B, UBL4B, UBLCP1, UCP2, UGT2A3, UGT2B10, UGT2B15, UGT2B17, UGT2B4, UGT2B7, UNC50, UPB1, URB1, URB2, USP27X, USP40, UXT, VANGL2, VARS1, VKORC1L1, VPS11, VWA8, WBP1,
WDR11, WDR19, WDR4, WDR72, WDR81, WEE2, XXYLT1, YTHDC2, ZBTB26, ZC3H6, ZDHHC14, ZDHHC24, ZDHHC4, ZFP41, ZFP62, ZKSCAN1, ZNF114, ZNF117, ZNF19, ZNF253, ZNF260, ZNF268, ZNF300, ZNF311, ZNF326,
ZNF33B, ZNF35, ZNF397, ZNF510, ZNF512, ZNF558, ZNF572, ZNF594, ZNF606, ZNF662, ZNF69, ZNF747, ZNF764, ZNF783, ZNF786, ZNF844, ZRANB2
